Set: rosiglitazone 77999 rat GSE5509 sample 3567
Species: Rattus norvegicus
Database: Enrichr library Drug Perturbations from GEO
Study: GSE5509
Set type: genes differentially expressed after treatment with a drug or compound
Resource: http://www.ncbi.nlm.nih.gov/geo/

Up-regulated or higher (279):
A2m Aass Abcb1b Abcg3l4 Abhd14b Acaa1b Acadl Acadm Acadsb Acat1 Acp1 Acsl4 Adhfe1 Akr1c1 Akr1c12 Akr1c14 Aldh1a1 Aldh1a7 Aldh6a1 Amacr Amy1 Amy2a3 Angptl3 Anp32b Apcs
Apoa1 Apoa5 Arg1 Arl1 Asl Atf4 Atp5mg Baat Bhmt2 Bnip3 C1r C1s C4bpa C4bpb C5 C9 Calm2 Ca8 Cd63 Cd74 Cdc50a Cfh Cfhr1 Chmp5 Clk1
Clu Cnbp Comt Cox7c Cp Cpt1a Crp Ctbs Ctsb Ctsl Cul1 Cyp1a1 Cyp2c12 Cyp4a3 Cyp51 Dbi Ddx5 Decr1 Dld Dnaja1 Dnajb9 Dpt Dstn Echs1 Eef1a1
Efna1 Eif2s2 Eif3e Eif3g Eif3m Eif4a2 Eif4ebp3 Eif5 Eif5a Emc2 Enpp2 Ephx1 Ephx2 Erlin1 Etfa F11r F5 F9 Fabp7 Fahd1 Fam111a Fcgr2b Fga Fgb Fgg
Fgl1 Fmo5 Tbrg1 Gabarapl1 Ghitm Ginm1 Gjb1 Glul Gnl3 Gnmt Got1 Gsta4 Gsta5 Gstm1 Gstm3 Hacl1 Hadhb Hamp Hao2 Hmgb1-ps33 Hmgcs1 Hmgcs2 Hmgn1 Hmox1 Hnrnpa3
Hnrnpab Hnrnpc Hnrnph1 Hnrnph2 Hnrnpk Hnrnpu Hp Hpx Hsd17b2 Hsd17b4 Hsd3b5 Hsp90aa1 Hsp90b1 Hspa5 Hspd1 Id2 Idh1 Idi1 Ifi27l2a Itih2 Klkb1 Kng2 Krt18 Krt8 Lamp2
Lbp Lcn2 Lgals8 Cfhr2l1 Angptl8 LOC100365106 LOC100912446 LOC259245 Mup4l1 Albfm1 Lyz2 Map1lc3b Matr3 Mbd2 Mcfd2 Ifgga2l1 Mid1ip1 Mmut Morf4l1 Morf4l2 Msmo1 Mst1 mt-Co1 mt-Nd3 Mt1a
Mt2 Mug1 Ndfip2 Nfe2l2 Nit2 Npm1 Nptn Nqo1 Nucleolin Oaf Obp3 Orm1 Pah Paics Paip2 Pbld1 Pdcd10 Pdhb Pgrmc1 Phyh Pigr Prdx1 Pros1 Psmc2 Ptges3
Ptma Ptp4a1 Rab18 Rab1a Rabgap1 Rbbp7 Rbm3 Rbm39 Retsat Hdip1 C13h1orf115 Erg28 Cfhr4 Rbis Rida Rnase4 Rps15a Rrbp1 Rsrp1 RT1-T24-4 Saa4 Sat1 Sc5d Sdcbp Sds
Sec61g Selenop Sephs2 Septin7 Serbp1 Serinc1 Serp1 Serpina3n Serpind1 Serpinf2 Sfr1 Sgk1 Sh3bgrl Slc1a4 Slc20a1 Slc27a2 Slc2a2 Slc38a4 SLCO1A2 Spcs3 Spink1 Srsf5 Suclg2 Sult1b1 Sult1c2a
Sv2b Sypl1 Tars1 Tat Tax1bp1 Tdo2 Thrsp Tm4sf4 Tm7sf2 Tmem176b Tpi1 Ttpa Ubd Ube2d3 Ugp2 Ugt1a7c Ugt2b UGT2B17 Upb1 Uqcrc1 Uqcrc2 Wfdc21 Xbp1 Ybx1 Yipf5
Ywhag Ywhah Zfand6 Zfp36l1

Down-regulated or lower (321):
A1I3, Acly, Aco1, Acox2, Acsl1, Acsl5, Acy1, Adh1c, Adra1b, Adtrp, Afm, Agpat2, Agt, Agxt, Ahcy, Ahsg, Akr7a2, Alad, Alas1, Aldh1l1, Aldh2, Aldh3a2, Aldh9a1, Aldob, Ambp,
Ang, Aox1, Apoa4, Apoc1, Apoc3, Apoc4, Apom, Arf5, Arhgap17, Aspdh, Ass1, Atf5, Atox1, Atp5f1d, Atp5mc1, Atp5mc3, Atp5me, Atp5mf, Atp5pd, Atp5pf, Atp6v0c, Atp6v0d1, Avpr1a, Bckdhb, Bst2,
Grcc10, C3, C4a, C6, C8g, Capns1, Cbs, Cd14, Cdc42ep4, Cdkn1a, Cebpb, Ces1f, Chchd10, Chchd2, Cideb, Cndp2, Col3a1, Cope, Cox5b, Cox6a1, Cox6c, Cox8a, Creg1, Crip2, Csnk2b,
Ctsh, Cuta, Cyb5a, Cyb5r3, Cyp1a2, Cyp2b2, Cyp2b3, Cyp2c11, Cyp2c7, Cyp2d2, Cyp2d3, Cyp2e1, Cyp4f1, Cyp4f4, Cyp4f6, Dcxr, Ddt, Dgat2, Dhcr24, Dhrs3, Dhtkd1, Ecm1, Edem1, Edf1, Egr1,
Elob, Eno1, Ergic3, Errfi1, Etfb, Ethe1, Fabp5, Fah, Fasn, Fau, Fbp1, Fetub, Fkbp4, Fth1, Furin, Fxyd1, G6pc1, Gamt, Gapdh, Gchfr, Gck, Gckr, Glrx5, Grhpr, Gstk1,
Gstm7, Gstt1, Gucd1, H6pd, Haao, Hagh, Hal, Hao1, HBA1, Hbb-b1, Hebp1, Herpud1, Hes6, Hgd, Hgfac, Hhex, Hint2, Hpd, Hrg, Hsd17b6, Ifi27, Igfals, Igfbp1, Igfbp3, Igfbp4,
Il6r, Insig1, Insig2, Irf2bp2, Itih1, Jund, Khk, Krtcap2, Lcat, Ldha, Lingo4, Lipc, LOC100360491, LOC100361467, LOC100363838, LOC100365899, Hba-a3, Serpina3l, Depp1, LOC501038, Mpp1, Ndufs6, Tcim, Cox6b1, Hbb-bt,
Lonp2, Lrp1, Ly6e, Map2k2, Mdh1, Mdh2, Mfsd2a, Mgp, Micos10, Mif, Mims2, Mknk2, mt-Nd1, mt-Nd2, Myc, Naa38, Ndrg2, Ndufa1, Ndufa11, Ndufa6, Ndufab1, Ndufb10, Ndufb11, Ndufb4, Ndufb5,
Ndufb6, Ndufb7, Ndufb9, Ndufc2, Ndufs8, Ndufv3, Nme2, Nnt, Nr1h4, Nrbf2, P4hb, Paqr9, Park7, Pc, Pcbd1, Pck1, Pdk2, Pemt, Pgm1, Pklr, Plaat3, Pnkd, Polg2, Polr2l, Ppa1,
Ppdpf, Ppia, Ppp1r3b, Ppp1r3c, Prelid1, Ptms, Rbp4, Rcan1, Rdh7, Gstp3, RGD1309362, Rnasek, Rpl10, Rpl19, Rpl27, Rpl27a, Rpl28, Rpl31, Rpl34, Rpl35, Rpl36al1, Rpl38, Rpl8, Rplp1, Rpp21,
Rps10, Rps11, Rps12, Rps15, Rps16, Rps17, Rps18, Rps23, Rps28, Rps29, Rps9, RT1-CE12, RT1-CE2, Scd, Sdc4, Serpina3c, Serpina3m, Serpina4, Serpina6, Sez6, Slc13a4, Slc22a1, Slc22a8, Slc25a1, Slc25a22,
Slc26a1, Slc38a2, Slc41a2, Snx3, Sod1, Sod3, Sord, Spint2, Spp2, Sra1, Srd5a1, Srsf4, Sult1a1, Sult2a6, Surf4, Taf10, Tecr, Tgfbi, Timm23, Tkfc, Tmbim6, Tmem37, Tmem53, Tmt1b, Tpcn1,
Tpst2, Tpt1, Tsc22d3, Tsku, Tst, Ttc36, Ttr, Ttyh2, Tubb2a, Txn2, Uba1, Uba52, Ugt2b1, Uqcr11, Uqcrb, Uqcrq, Vkorc1, Vtn, Yjefn3, Zfp354a, Zfp36
